Organism: Homo sapiens
Source: Enrichr library LINCS L1000 Chem Pert
Set type: genes differentially expressed after treatment with a drug or compound
Resource: https://clue.io/

Up-regulated or higher (68):
ADCY2, SLC27A3, CDH3, ATXN2L, BLVRA, AP3S2, PLK1, DSG2, GDI2, NOSIP, ADH5, ALG6, DRD1, DHX29, JPT2, TWF2, ASMT, MVB12B, ARHGAP25, C6orf62, HESX1, CPNE6, EPOR, CENPM, APOE,
ADAM20, ARHGAP35, PCLAF, ATXN7L1, OXSM, DYRK2, CEP83, RHOV, FANCI, GOLPH3L, ERAP1, EZH1, DBH, ACOX1, PTPRF, COPZ2, GP9, NCK2, KNL1, CCL25, DVL2, BLNK, ASRGL1, YJU2, ADAM11,
PAGR1, GPR31, CBLL1, CCKBR, SFN, EN1, ARMC6, C2CD5, TLE1, GLP2R, CTF1, AMDHD2, ATAD2, BLOC1S1, ATMIN, GAA, AICDA, HEATR1

Down-regulated or lower (65):
WASHC3, AGL, CTTN, RBMX, CPOX, OAT, GNRHR, KCNJ12, CAPZA2, INTS9, CAPN10, ABHD6, BABAM2, CD163, TMEM161A, CLIP1, DUSP6, NOTCH2, SYNRG, ODR4, MACF1, BIRC5, ATXN1, MELK, NASP,
CCL19, CCND3, IL21R, ALDH9A1, PHC1, PVR, KAZALD1, CLEC1B, PROM1, TADA3, LONP2, RAB11FIP2, WSB2, IDUA, ADK, CASP1, ATP6V0C, ZNF148, TG, GINS3, PRNP, BCL6, PDE4DIP, EID1, ADRB3,
MARS1, DAG1, MTMR1, TGM2, NR2E3, CHD5, ITSN1, ALDOA, L1CAM, ITCH, LIMCH1, WNT7A, AKR1C3, HLTF, CAST

Set: CPC006 HT115 6H-BRD-K90826279-20.0
